Set: NR3C1 knockdown 96h HCC515
Species: Homo sapiens
Database: Enrichr library L1000 Kinase and GPCR Perturbations
Set type: genes differentially expressed after knockdown, knockout, mutation or overexpression of the named gene
Resource: https://clue.io/

Up-regulated or higher (300):
LLPH, H3C6, ANO3, OR5I1, FLJ11292, ATP1B4, STAMBPL1, KIF25-AS1, TMEM242, SRC, PNPLA2, STX6, MTMR9, HRH2, HSF4, H2AC15, TRIM15, KCNJ13, ASCL3, PRKCD, ZNF695, EPB41L5, RPS27A, PSG11, RPL9,
SLC9A5, CAMKK2, AP4E1, PSKH1, CAPN1, MARK2, FGF8, FABP2, RPS13, HES2, ATXN7L1, HCRTR1, TRIB3, GPX5, GPR68, CNOT2, RESF1, OPRM1, SLC49A3, CEACAM21, ZDHHC6, TRBV10-2, ST3GAL5, GTF2A1, AKAP17A,
KCNK10, TBCA, TUBAL3, MIP, RBM39, ZNF668, FAM204A, EPPIN, SCAND2P, EPHA5, DNAJA3, VPS41, RGS14, PGK2, NOP14-AS1, RARB, CHST5, SNAPC2, GRIP1, SCUBE3, SYF2, PAK4, MS4A5, GPR15, IRF5,
HEXA-AS1, MED27, SNTG2, ANKRD2, ARSB, IL13, LOC100506571, CATR1, COX7C, WDTC1, NECTIN3, DUX4L8, OR7E19P, GLP2R, SLC6A2, NOL10, AKAP6, MVD, DNAJC28, ARSD, KRTAP5-9, SBF1, GGA3, ZNF444, TUBGCP2,
NPR3, CFAP74, COX10, HS2ST1, CBLB, FDPS, VPS11, ALPI, ZNF507, SOCS3, GUCY2C, CTNS, HEMK2, ULK4, RPL37, AGGF1, RPS14, CYP2A7P1, LAMB4, GRIN2B, ITGB4, BLCAP, CRHR1, HAS1, BTN2A3P,
TNFRSF14, CHRNB4, TP53I11, CCDC93, GRB10, SLC15A1, FAM114A2, SLC4A5, DKKL1, FAM224A, SLC30A4, TRGV5, TUB, SIGLEC6, HTR1E, CCDC9, CCDC82, LINC00474, LOC100130741, GNAO1, TMEM267, PCDHA2, NELFCD, TMEM94, HMGXB3,
FCN2, MRPS18C, RNF123, RPS28, TNKS, DKFZP434C153, MIIP, TMEM156, RPS3A, USP9X, ASMTL-AS1, ANKRD36BP2, RPS4X, KIAA0319, FBXO4, TP53AIP1, RPL32, CTAGE1, KANK3, CNTNAP3B, REST, SEMA4G, STN1, ZER1, CCDC33,
LPAL2, WRNIP1, RBM19, TTTY2, ZNF471, SOX15, MGST3, PTK6, CCDC30, PRDM13, SCRN3, OR2J2, SIRT5, RPL21, LYPLA2P1, LYPLA2, SLC1A5, SNAPC4, GP5, SLC25A17, ST7L, MOCS3, PFN1, CYLC1, ST20,
PRF1, LINC00588, ACHE, NEU2, C14ORF56, RPL35A, HIF1AN, SLC25A21, SZT2, LUZP1, TEX13A, POLG, SHCBP1L, TPMT, GNAI1, LOC647070, DIDO1, NIPAL3, MFAP3, SPICE1, FBXW10B, TCL6, OR1A1, FGF21, ZNF335,
PRDM10, S1PR2, ADRA1A, GYPE, DENND5B, RRH, LPCAT4, PRO2012, SNTB2, HUNK, PPP1R3A, H4C8, HTR7P1, RPLP1, ZNF614, VIM, MBL1P, HUWE1, PHF24, ABHD6, SLC67A2, NOP2, ZFP64, NBR1, RABL3,
SLC1A4, AP3B1, POU2F2, PLCH2, FLJ20712, PRKAA2, KRT19P2, ZNF484, CDK5R1, FKBP9, USP49, MAGEB3, MYCNOS, SLC39A9, GPR88, SLC35A1, ZKSCAN5, CSNK1D, SAT1, ACTR5, H2BC3, IFNA2, PDK2, ZNF225, SCYL3,
LPCAT3, COQ8A, KRT38, GARNL3, MAPK11, ASIP, POLR2A, NDUFAF5, RCC1L, GLP1R, MRPL28, ADAM2, OR2B2, ZIC4, PKLR, SIRT4, PSME3IP1, TLR6, OPRD1, RPS27, BAIAP2L2, TAS2R4, GTF2E2, TBX6, IL17A

Down-regulated or lower (300):
RAB11FIP3, TOMM40, DLX6, LIPC, OR2B6, HADH, STAMBP, SPDL1, CENPF, SMC2, PREX2, RDH8, SLC16A7, ABHD8, SARDH, TOR1B, PPP2R5E, RRP8, TYMS, RNASEH2A, KLF12, AP5S1, ANGPTL8, SLC9A3, TOP3A,
LZTS1, ANGPT4, GTSE1, GINS1, SPATA6, HTR5A, KIF18B, SRGAP2, NEK2, NCAPH2, DIAPH2, HNRNPC, RBFA, MIA2, FGF3, TIMELESS, KCNQ4, PTGES3, ZNF16, LOC79015, FOXD2, HJURP, TAF9B, RGR, KCND1,
ATP6V0A2, NUP54, QPCTL, SIGLEC8, GPR45, KRT36, SLC6A7, PDE6A, KRT23, TADA2A, TCOF1, TMEM97, CYP3A43, LILRP2, FOXE3, PUF60, RIF1, BTC, NUDCD3, CASR, ZWINT, RIC8B, H2AX, RGS12, ZSCAN16,
KCNA6, ACIN1, GIP, ADARB2, RXFP3, OR2H1, UNC45A, CDC45, CCT5, VAX2, MKI67, STAG2, NRF1, GFOD3P, FAM86C1P, AURKA, ZMYM4, KLK15, CLDN14, SHMT1, HERC3, SCRN1, SCN5A, TMEM51, ABI2,
MTOR, COPS3, PTPN21, CDK13, HIP1, PCGF1, LOC100131298, PIMREG, SAMD4B, MAP3K5, CEP131, NCAPG, KIF15, OR2F1, RASAL2, DYM, TUBA1B, ACTG1, TOP2A, ARNT, TPR, PKN1, PHF20, TRPV4, ADRA1D,
PHF3, ADCK2, SSTR1, DCAF15, WSCD2, FAM120C, SMC4, SOAT2, TESPA1, GMEB1, LOC441601, MTUS2, ZNF778, CD40, CYRIB, CDK1, BNIP3, SCG2, POLR1E, HOXD10, SARS1, CHAF1B, KSR1, SLC2A4, CHD8,
BMP3, TNR, RUNX1-IT1, RORB, MELK, GOLGA4, CDC20, GRM2, DNM1L, TBCD, CPLANE2, MSH6, GAD2, INSIG2, NASP, CCNA2, IL37, RASGRF1, OR10H2, CSN2, HDAC11, RACGAP1, NCAPH, SEC24D, CDCA8,
PYCR3, NF2, CHAF1A, GDF15, GABRR2, SCTR, RFPL2, ADI1, KIF2C, ABCD4, PHKG1, RITA1, PYHIN1, CENPA, SPAG5, TOMM70, BUB1, ABCB11, NUDT7, ERCC3, XRCC1, MAP3K10, UMPS, TBC1D29P, ERCC6L,
ANP32CP, IRGC, KPNA2, INCENP, TAB2, STIL, PHC3, SCRIB, GNG13, MRPL35, FOXM1, IGSF9B, SYNJ2, NELFA, MCM3, RPIA, JRK, APOC4, KIF4A, HSD17B11, NET1, CHRM2, LY6G6E, HOXD13, IFT56,
CHRNB3, CTDSPL, HLA-DRB4, TRAIP, MACF1, PRIM1, TRPM8, CDK2, SYDE1, RAB3D, UBAP2L, PES1, PDE6D, RPA4, ZNF440, MATN1, TTLL5, SKP2, GATA2, PHTF2, FOXRED2, GAL3ST4, CCDC87, PRSS23, PDS5A,
FBXO21, FKSG49, CIITA, POU6F1, SHB, COL13A1, RRM1, PCNA, TUBA3C, KIFC1, TEX13B, POLA2, SSRP1, RAD51, EVC, ACR, FASLG, MICALL2, DNMT1, PAX7, DRAP1, DENND6B, SLC1A6, RHEB, CACNA1G,
MAS1, NT5E, TROAP, ATXN2L, KIF24, OR7E24, ZNF385D, F11, KCNN2, NEMP1, KCNAB3, FGF6, RECQL4, PURA, OXCT2, KIF2A, AIRE, FEN1, NBR2, N4BP2L1, BIRC5, RRM2, PPP2R5D, PA2G4, AMBP
